Gene set: UTP11
Species: Homo sapiens
Database: Harmonizome dataset LINCS L1000 CMAP CRISPR Knockout Consensus Signatures
Description: UTP11 small subunit processome component (NCBI Entrez Gene Database, 51118)
Link: https://ncbi.nlm.nih.gov/gene/51118
Set type: gene perturbation
Association: gene-gene associations by differential expression of gene A following perturbation of gene B
Measurement: gene expression by L1000 assay

Increased expression (250):
GNAS, MAP7, ANO10, RTN1, NEBL, GRIA2, PADI2, TM9SF3, LTF, DLK1, PUF60, ID1, CEMIP, SOX11, CLDN8, FABP7, FCER1A, FCGBP, CADM1, CLCA1, TNNC1, DPYSL3, RUBCNL, MSLN, SIRT3,
PTK2, FAR2, SLC22A4, MAP2K6, PCCA, MAP3K5, PRKCA, SLC26A3, C3, S100A10, NDRG3, EPHB2, TEAD4, NELL2, PCSK1, CHD7, HBB, CA2, LCN2, SYNGR3, CXCL12, DCLK1, RGS10, EGR2, PRUNE2,
HACD1, JCHAIN, SELL, FAM171A1, CCNG1, PER3, PDLIM3, TPPP3, DACH1, MAP2K5, MB, MLF1, HMBS, SRPX, TIMM9, SPARC, RGS1, CPVL, IFRD2, GPM6A, MANSC1, DES, PCP4, DKK3, ST14,
POLR2I, SLC5A6, TNIK, TGFBI, OTULINL, RPP40, RNASE6, SH3BGR, MRPL19, SEMA3C, CHKB, MBOAT2, ZFP36L2, PDZK1IP1, LXN, SIDT1, KIF5C, CYBRD1, CAMTA1, GGH, KRT20, TSC22D1, GRWD1, HBD, SCG5,
ATP1A2, TUBB2A, MARCKSL1, DEFA5, COX5A, DEFA6, PMP2, TRPS1, SNCA, SERBP1, PIGR, SPINK4, PTPRD, DDX11, ANOS1, GYG1, NVL, HEY1, GPR183, ATP8A1, ROCK2, EEF1A2, SVIL, HLA-DQA1, MEF2C,
LSM5, MUC2, TMEM254, UFSP2, SOX9, CSRP3, ACTA1, EIF3I, COX4I1, THYN1, CYTL1, RCAN1, SCGB1A1, CMPK1, PLEKHB1, CHI3L1, AHI1, CEP68, TAL1, GPR65, CKAP4, TARBP1, CYFIP1, PLA2G2A, SORBS1,
CETN2, RPL26L1, AGTPBP1, CDS1, LGALS1, UBE2E3, GFAP, SPATS2L, ANXA3, CX3CR1, RAP1GDS1, EPB41L3, CCNB1IP1, OXTR, MYL1, TUBA1A, ADK, GAPDH, SMPX, ECI2, RGCC, ASNS, PPM1H, SPOCK2, MYL6B,
PRKAR2A, GREB1, FTO, CADPS2, PDE4B, KLHL41, RARRES1, NTRK2, KRCC1, CNIH1, ADI1, H2AX, CHI3L2, DLD, CYC1, APPL1, RCN2, ACTN2, CEACAM8, CLDN3, PPP1R2, GDI2, NCAM1, CREB3L1, ODAM,
EGR3, PDZD2, TNNI1, CH25H, PIGP, CD302, PARK7, HIGD1A, ARHGAP15, ZIC1, HNRNPH3, SORL1, CHEK1, LDB3, ACYP2, UGT2B17, ATP10B, ATP5F1C, MYOT, FLNC, SLC17A6, CTNNA2, DEGS1, ADGRE1, NXPE4,
TNNC2, RTN2, ADAMDEC1, AZGP1, DUOX2, NFASC, IL27RA, RNF43, PAIP2B, MS4A12, COPS4, RBMX, CYP1A1, TMEM255A, STK38L, CLEC7A, RRP12, NR4A2, PLAT, HOXB13, FOXA1, FABP1, TM6SF1, SLN, HAUS4

Decreased expression (247):
CASP2, CITED2, MAGEA3, PLAAT3, ADIRF, CAV1, IFI6, HOXC6, SNX11, DNMT3A, MAFB, IGFBP2, BST2, SULT1C2, IL1RN, ANXA10, IGFBP5, MMD, TRIB2, CTSZ, CTSA, UPP1, GLOD4, PCDH17, BTG1,
H2BC5, KRT17, TFPI, RBM47, KLK11, DUSP5, GNA11, RABGGTB, EFHD1, PGAM1, LTBP2, ISG15, CYP26B1, DNAJA3, NEAT1, GULP1, LRRFIP1, XAF1, PDE2A, IFI44L, RBM34, TIMM22, PPARG, ZDHHC6, IFI27,
MT1G, PNISR, MTUS1, CISH, EZR, MINK1, G0S2, ACTN4, NAT1, MT1E, CRIP1, HSPA1A, KRT14, VCAM1, CEACAM6, MT1H, CTSD, CPM, EIF5A, SPON2, CDK5RAP3, CALD1, WSB1, CYBA, MGP,
VEGFA, TNFAIP2, SAP30, SMAD7, ISYNA1, GPR137B, FGB, CP, REX1BD, MX2, LY6E, DAPK1, MFHAS1, CD40, RAMP1, SLC75A1, CCNG2, LPCAT1, PLOD2, GLA, HOXC10, GBA3, SERPINA5, HEATR1, SNRNP70,
TM4SF4, IRS1, POLG2, KIAA0930, MCM2, FSCN1, SLIT2, GPX3, ITPR3, AMIGO2, GLUL, KAZN, PIR, COXFA4L2, ZNF586, CSTB, RGS16, SCGB1D2, PPP1R3C, KIAA0040, EVA1B, COL6A2, CPT1A, THSD7A, SPINK1,
HSPH1, BRD2, KLK10, PFKFB3, FNDC3B, IFI44, AKAP8L, AIM2, ANKRD11, SLC30A1, IGF2BP3, PNN, TSPO, CYB5R3, BHMT, NPIPA1, BCHE, HILPDA, SCGB2A2, PLEKHM1, ACKR3, ZFC3H1, MGRN1, SAFB2, ATP6V1C1,
DEPP1, ORC6, MCOLN1, BAHCC1, NFAT5, CBX1, MED13, NARF, BRD4, MELK, N4BP1, TNFSF4, NPY1R, RAB8A, C4BPA, HSD17B6, RNF167, CLEC3B, BBX, KRT19, ADM, ARHGAP29, AKAP12, CD81, GOLGA8A,
RETREG2, KRT16, RRAGD, SNAPC1, TMEM134, KRT13, MUC5B, PAPSS2, LRPAP1, LUC7L3, GLG1, GJA1, PKD1P1, GLS, HNRNPL, EDNRB, FXYD2, CFD, ENAH, C7, CRABP2, SERPINB2, PCSK5, CDK13, NTS,
SOCS1, LYST, PELO, FKBP1B, CYP3A5, LDB1, KLHL24, ARHGEF18, ADAR, PDLIM4, UGCG, ICAM2, MRPL34, ANKRD12, PFDN6, AEBP1, BMP2, CLDN10, HGS, HMOX1, ACADVL, OGT, CCL13, DAAM2, ARGLU1,
CD9, WASL, DUSP7, APOBEC3G, SDC2, FGL1, CREB3L2, CDH11, PRR13, RAB5C, MYBL1, PILRB, ZNF281, IPO13, PRPF3, RAB29, HOPX, TIMP3, AFF1, IL17RB, C21orf91, ZCCHC2
